Set: GSE199538,GSE199539 2 V 1 ENZALUTAMIDE HUMAN
Species: Homo sapiens
Database: Enrichr library RummaGEO DrugPerturbations 2025
Study: GSE199538, GSE199539
Set type: genes differentially expressed after treatment with a drug or compound
Resource: https://rummageo.com/

Up-regulated or higher (928):
HYAL2, PER3, PEX13, FSCN1, ADAMTS7, LHX9, BMP1, QSER1, OASL, FNBP1L, DDR1, PKN1, PITX1, ID2, BPTF, ACSL4, NES, UAP1L1, CXXC5, NREP, HOXC9, CNIH2, SLC20A2, FAM13B, SORL1,
ABTB1, TINAGL1, ARHGAP29, PATJ, KIF3B, MAST4, EGFL7, ITGB1, ZNF217, ABCG2, TULP4, SRCIN1, KIF5B, CEP131, OBSCN, KDM5B, PCDHB2, SLFN5, ASAP2, RRAGB, ST6GALNAC6, NOL4L, PCDH9, NFIX, ZBTB4,
WNK3, SNRK, GNAI2, TWF1, AMACR, TET2, DYNLL1, KMT2E, KIDINS220, TMEM38B, LLGL1, CWC15, EPHB4, SEMA3C, COL6A2, ATM, GNB1, ZNF606, TENM2, GLIS2, EIF4E3, KIAA0319L, FOSL2, GALNTL6, ENPP5,
GTF2IRD2B, NCOA2, IER5L, CRISPLD2, ZNF33A, SERINC1, MPP3, FOXO3, VASN, ULK1, PHF2, CRACD, PTPRK, METRNL, CSRNP2, PURA, KALRN, PCDHB14, NEURL1B, HSPA4L, EPB41L2, EEIG1, DDAH2, NDUFB4, AMIGO2,
TPRG1L, PBXIP1, MYRIP, WDR91, CRTC3, HABP4, CASTOR2, RIMS1, SEMA6C, TMEM140, LURAP1L, PLP2, PAPSS1, DBN1, CDH15, CTSH, LRP2, PCYOX1, LHPP, TLE5, PLA2G2A, FUT8, LRRC75A, LRRC20, SLCO5A1,
MAN2B2, C1QL1, MFGE8, ATL3, IQCE, ARHGEF10, GPR63, ITPK1, SOS2, DDC, IRF2BPL, SAMHD1, TMEM59, MANBA, NR2F1, TRAF4, WWP2, PINK1, DNAJC22, BMAL2, DAPK1, PAFAH1B3, SCARA3, ABCB11, WBP2,
PARP8, TP53INP1, COL9A2, EVI5L, SGMS1, PIGU, ANKRD30A, CD164, CPNE3, KLHL5, RTN1, SACK1G, PKP4, TARS1, JAKMIP1, VPS36, EXT1, STON2, SLITRK3, PRKAR1B, SEPTIN6, UBE2H, OIT3, ENC1, FOLH1,
ACYP2, TAX1BP1, STAT1, FAM171A1, CIB2, PPFIA2, SLC30A3, RAB6A, CDH18, MMP12, RIMS4, CDC42EP4, DYRK1A, ZIM3, CRAT, GNAS, F8, ROCK2, ABCC5, MAPK10, CASP6, MEF2A, EFCAB11, HADHA, H3-3B,
COL6A1, SEMA6B, CLCN7, SERPINB5, LYN, NCEH1, CAVIN1, ZSWIM6, MCC, TUBA1A, GRM1, HIBADH, CHRM3, FRAS1, SPATA20, EEF1A2, ZNF84, LRATD1, SHC2, CDK8, WDR6, CP, CTNNA1, ARHGEF17, SHTN1,
GNG7, NTS, RBM4, LRRC34, WLS, ENO2, SPNS1, GPRIN2, RAP1GAP, PKNOX2, DUSP5, AIDA, BICDL1, SERPINI1, RETREG1, FBXO2, EPC2, CPE, MMP16, BDNF, LRP6, FKBP9, SP3, CBFA2T2, RAB30,
PRKACB, FGF13, COBL, GPC1, ITM2B, LIMK2, HOXC13, CCDC82, TMEM132A, ACTG1, ATXN7L1, BORCS7, SMARCA2, MEX3C, STOX1, MAP4K4, KATNIP, ADGRV1, CDH24, MXI1, AK1, SLC41A2, SLC38A9, CITED2, EPC1,
ADGRB2, ANXA9, REST, PDGFA, TTC3, TARS3, PRKCE, PRR36, MTURN, TGFA, HAP1, TMEM59L, MYLK, BOK, GPR160, KLHL24, SMTN, BCHE, GREB1L, FZD7, NUDT14, TMEM98, OCLN, MDK, SESN1,
RPGRIP1L, FAM117B, RNF19A, DYRK1B, SCARB2, C1QTNF3, KDM6A, ACAA2, NONO, SUSD6, GRHL1, TMEM106B, EVC, SYTL2, ALDH9A1, CCDC80, SMARCD3, INKA2, ABHD10, MVB12B, DUSP16, DPYSL5, CTXN1, ERBIN, ATG3,
PEG3, SEMA3F, RABGAP1, CALM1, CD83, BMPR2, MANEA, PMEL, VASH2, CALCOCO1, ARHGAP27, PAIP1, TNRC18, COLEC12, ARL6IP5, TMEM131L, RNF103-CHMP3, SOX4, PKN2, TRIP11, MICU3, ZFP36L1, TRIOBP, CABLES1, GTF2I,
AKTIP, DECR1, SLC25A29, CCDC28B, SSX2IP, MFSD6, RAP2B, MSI2, TPPP, SLC6A20, ARRDC4, SFTPA2, RPS6KA2, GPRC5C, TCEAL4, PPP1R18, VPS8, CRYL1, C1D, GPC2, PPL, HNRNPLL, PCDHB15, CUX1, PLG,
NLGN1, ETFB, PHACTR2, PCDHB10, SRGAP2, MYBL1, IRGQ, PHLDB1, ITGAV, GRB2, RXRA, LTN1, ACKR3, GOLGA8B, ARHGEF37, MIDN, TSPAN3, ARRDC3, SNN, ZNF24, SYNGR3, PDE10A, MED29, ZNF703, SKAP2,
FTO, BARD1, TMEM181, BCAM, LRP1B, REEP1, TOP2A, AMOTL1, PBRM1, FA2H, SGPL1, PTPN6, PAFAH1B1, NBPF10, SNX30, HADHB, ARHGAP32, ZBTB47, KLHL1, LRRN1, HBEGF, PLCB4, ARSD, SLC22A2, RALGPS1,
IKZF3, DPY19L1, VGLL4, RAB13, CTTNBP2NL, GASK1B, FMNL3, IL6ST, TNFSF15, HS6ST1, TP53I11, PRSS8, SOD2, EFHC2, APBB2, EFNB3, BCL9L, QSOX1, TUBB4A, SESN3, WWC3, LLGL2, EPHB2, STK24, WTAP,
PLS1, NAGK, SNAP47, SERPINH1, LASP1, SAMD12, ZIC2, JAK2, DAPK2, PRAC2, DEGS2, UGT1A6, TTLL7, TCAF1, DTX3L, DENND1B, RB1, GALNS, RNF34, CAMK2N1, LAMB1, CBLN2, NOTCH3, KIF1A, SYNM,
AGRN, MEX3A, DOK6, TSPAN5, CLU, TLE1, GCG, BLOC1S6, PPARD, CHMP2B, TUSC1, PYGB, DPYSL2, RNF103, EFNA3, SLC22A23, TLE3, RBM5, STRBP, MYH14, PCGF2, PIK3R1, H3C7, NIPAL3, ARHGAP35,
IGIP, CCND1, TMSB10, PCDHGA12, USP11, SMIM14, PPP1R14C, ACTRT3, HOXA10, OLFM2, BCL2, HOMER3, CFAP69, GMIP, TAPBP, CADM4, ATRX, SEMA6A, MED13, MAML3, PCBP4, ZNF654, CASZ1, MAP3K12, MCTP1,
LAPTM4B, FZD9, NPTN, NPC2, DEAF1, MOB3C, NBPF14, RCOR1, NIPSNAP3A, CCDC186, ZNF596, SPTAN1, GATA2, PCBD2, SLC9D1, EXPH5, IL1RN, ZNF467, ADCY7, TNFRSF10D, IRF6, RIN3, ERMAP, MECP2, C14orf132,
HSPG2, ABTB2, CACFD1, SLC35A5, NANOS1, EHHADH, BCL11B, ATP9A, NCOA3, SECISBP2L, RPAP2, IQGAP1, PSME1, LMNB2, CNTN5, NEDD4, ZKSCAN1, UBR7, MYO5B, ENPP4, PIGT, PCDHB13, HS3ST1, NQO1, UGP2,
CARNS1, FTL, GOLGA6L9, SDC4, METTL25, ZNF260, SAMD11, BDP1, SCD5, DSEL, PATZ1, HADH, CYTH3, IL17RD, MIA3, RNF24, PLCH1, SGCB, SSBP2, LRRC31, PBX1, SRSF8, FOXQ1, ELF3, CD276,
C1QTNF6, NUDT11, ECH1, HSDL2, CDK14, PBX3, DCTN1, SBK1, UBP1, ZDHHC2, FGFR1, PABPC5, OGA, SIK2, IRX5, YWHAQ, TAPT1, SMAD4, RCAN3, MAPKAPK2, ZNF81, CSMD1, SLC30A10, SEPTIN3, LGALS8,
PITPNM1, PCDH11X, STAP2, SERPINB6, PRRG4, CLIP2, GDI1, CTIF, TUBB3, ARVCF, ABCA3, RDH10, TCF25, SPECC1, PRRT3, RHOB, ZNF827, DYRK3, SDC3, AFF1, APLP2, MICU1, CACNA1D, MAP3K20, IDS,
NFIA, CEP89, VOPP1, CALD1, CDH10, TDP1, RARA, SHANK2, CPAMD8, ABR, BMF, CPT1A, MAPRE2, PLXNB1, MYNN, ZNF629, RNF6, ERBB2, FZD4, ZMYND11, NACC2, ABCG1, DENND11, EFR3B, PRAC1,
IGSF3, EPHB3, FOXN3, SQSTM1, IRX3, CD24, BICD1, ABHD18, CEP350, AHR, PRKD2, ANK3, NUMA1, H2BC21, GALNT10, DCAKD, TXNIP, PLSCR3, CAPN1, SDC2, FLOT2, C5orf24, PHF12, TNRC6C, ICA1L,
NEGR1, ADSS1, PMS2, SH3BP5, ZFTA, TIMP2, BCOR, NBR1, MRTFB, PGRMC2, MRAS, SKIL, ADD3, BID, EXOC4, SHISA4, PARD3B, MYL6B, KIAA0232, SLC9A7, TMEM135, BROX, SERINC3, ATXN7L3B, SRGAP2B,
ARHGEF2, MARCKSL1, GAS6, SNTA1, HDGFL3, PAG1, SLC29A4, KDM4A, BMERB1, LTBP3, IGSF9, DSPP, SCNN1G, LSM14B, PTPRS, CPEB4, NMNAT2, DLG1, PTMS, PHC1, CCNO, PCDHB5, ATP2B1, MAT2B, ARHGAP9,
PRKAR1A, SLC16A2, SLC4A3, NCAM2, SLC22A3, ATP1B1, RNF145, GRB10, FAM111A, DDX6, ANTXR1, CCDC69, CCDC93, CYTH2, STXBP1, SMARCE1, CCNG2, NUCB2, PITPNM3, GNS, BAMBI, RGS12, SNX15, KDM6B, RHOC,
ABAT, HOXB13, SYNRG, ZMIZ2, TTYH3, NLGN2, GARNL3, SLC12A2, ARNT2, NAIP, GOLIM4, TNFRSF21, SCAPER, VWA2, PCDHB11, ST3GAL3, ATXN1, GABARAP, SPTLC3, PITPNC1, PLXNA3, DENND2B, IP6K2, SMARCC2, PLPP2,
NEO1, HBP1, PHF3, AMIGO1, NRIP1, STXBP5L, MCL1, CCDC14, PLEKHB1, JADE1, CHD6, MAP1LC3B, DYNLT1, KIAA0513, SLC44A1, STBD1, APBA1, KIF5C, CD99L2, MAB21L4, PPP2R3A, KAT6B, TOR1AIP1, ATP11A, APLP1,
SRMS, DTX3, PIP4K2C, ITPR1, CLOCK, IGF2R, MAN1C1, RIMKLA, ANKRD44, ALX4, INTS8, TLL1, FAM219B, LNX2, ST8SIA4, CNOT2, ATG2A, LEF1, IQSEC2, JAG1, TTC9, ATP6V1H, NFE2L1, UGT2B15, GNG4,
RNF146, AREG, ZNF462, RTN4RL1, RALB, EID1, RFX3, EZR, TRPS1, KLHL42, NPTXR, MECOM, SVIP, RAB5B, CEP70, NAPEPLD, CERS4, CCDC59, MARVELD2, CCDC92, RBM47, PEPD, ENTPD2, MAGI3, NXN,
RBP5, DMTN, WNT2B, RAB19, LAMP2, VPS37C, CSNK1D, TM7SF2, UBE2Q2, APH1B, ITGB4, MYEF2, PHYH, SSBP3, HMGCS2, PTAR1, SUSD4, SEPTIN5, PRKD1, FOXA1, HID1, LMX1B, CACNB3, LIN7C, ZNF214,
C1R, ZBTB43, GPR137B, MCF2L, SYNE2, PTPN13, PIK3R3, CLSTN3, TOB1, KIF3C, PIGZ, ANKRD16, HSD3B7, SLC30A4, SELENBP1, NATD1, MXD4, EPAS1, TEAD2, LGMN, PFDN5, OPRK1, GLUL, TRIM32, ZNF251,
SP8, KCNJ3, LUZP2

Down-regulated or lower (1139):
AADAT, AARS1, ABCB10, ABCB6, ABCC1, ABCC4, ABCD3, ABCE1, ABHD11, ABHD14B, ABHD17C, ABHD2, ABT1, ACACA, ACADL, ACADM, ACLY, ACP6, ACSL3, ACSM3, ACSS2, ACTG2, ACTR3, ACY1, ADAM7,
ADAM9, ADAMTS1, ADAMTS6, ADCK2, ADGRL2, ADI1, ADISSP, ADM2, ADRB2, ADSL, AFF3, AFG3L2, AGTRAP, AHCY, AK2, AK4, AKAP1, AKAP5, AKT2, ALDH18A1, ALDH1B1, ALG3, ALG8, ALOX15, ALPK3,
AMPD2, AMZ2, ANKH, ANKRD27, ANKRD40, ANKS6, ANKZF1, ANLN, ANP32B, AP2S1, APEH, API5, APLN, APOD, APRT, ARF1, ARF4, ARFGEF3, ARG2, ARHGAP18, ARHGAP19, ARHGAP26, ARHGAP28, ARHGAP6, ARHGEF26,
ARIH2, ARL2, ARL2BP, ASAH1, ASB13, ASNS, ASPH, ASRGL1, ATAD2, ATF3, ATF4, ATMIN, ATP11B, ATP13A3, ATP1A4, ATP1B3, ATP5F1A, ATP5F1B, ATP5F1C, ATP5F1D, ATP5MC1, ATP5MC3, ATP5PB, AUP1, AURKB,
AZGP1, B4GALT1, B4GAT1, BAZ1A, BCAR3, BCCIP, BCL2L12, BCL6, BEND4, BHLHA15, BLMH, BLTP3A, BLVRB, BMP5, BMPR1B, BNIP2, BNIP3, BPNT1, BTG1, BTN3A2, BZW2, C1orf116, C1QBP, C2orf72, C6orf120,
CAB39L, CADPS2, CAMKK2, CAMSAP2, CANX, CARM1, CARS1, CASP4, CCDC57, CCNB1IP1, CCNH, CCNI, CCT8, CD320, CDC123, CDC37, CDC42SE1, CDC45, CDCA4, CDCA7, CDK1, CDK19, CDK2AP2, CDKN2A, CDS2,
CDYL2, CEBPB, CEBPD, CENPH, CENPK, CENPM, CENPN, CEP83, CGNL1, CHAC1, CHCHD10, CHCHD2, CHORDC1, CHRNA2, CIAO2A, CIAO3, CISD3, CKAP4, CKMT1B, CLDN12, CLDN7, CLN6, CLNS1A, CLPB, CLPP,
CMBL, CMC2, CMPK1, CMTM4, CNIH1, CNIH4, COASY, COL4A5, COLGALT1, COMMD3-BMI1, COMT, COMTD1, COPB1, COPS3, COPZ1, COQ3, COQ4, CORO2A, COX18, COX5A, CPOX, CREB3L2, CRISP3, CRLF3, CRLS1,
CROT, CRTAP, CRYBG1, CS, CSE1L, CSNK1A1, CSNK1G3, CTPS1, CTSC, CUL4B, CWC27, CYB5A, CYCS, CYP4F11, CYP51A1, CYRIB, DAPL1, DARS1, DARS2, DAZAP1, DCAF6, DCUN1D5, DDHD1, DDIAS, DDIT4,
DDTL, DDX56, DEFB132, DEGS1, DEPDC1, DEPDC1B, DESI2, DFFB, DHCR24, DHCR7, DHFR, DHODH, DHRS2, DHRS7, DHX33, DLAT, DLX1, DMAP1, DNAAF5, DNAJA3, DNAJB4, DNAJC1, DNAJC10, DNAJC11, DNM1L,
DOCK8, DPAGT1, DRAM1, DSC3, DSG1, DSG2, DST, DUS1L, DUSP3, DUSP4, DUSP7, ECI1, ECSIT, EDEM1, EDEM3, EEA1, EEF1AKMT4, EEF2K, EGFR, EHF, EIF1AX, EIF2A, EIF2AK4, EIF2D, EIF2S2,
EIF2S3, EIF3B, EIF3D, EIF3H, EIF3I, EIF3J, EIF3K, EIF3M, EIF4A1, EIF4EBP1, EIF5AL1, EIF5B, ELL2, ELL3, ELOVL1, ELOVL2, ELOVL5, ELOVL7, ENDOD1, ENO1, ENTPD5, ENTR1, EPHA3, EPHA5, EPHA6,
EPRS1, EPS15, ERGIC1, ERN1, ERO1A, ERP44, ERVK3-1, ETV1, EXTL2, F2RL1, F5, FADS2, FAM13A, FAM174B, FAM216A, FAM8A1, FAR1, FARSB, FASN, FBL, FBXO25, FBXO38, FDFT1, FDPS, FECH,
FERMT1, FGF21, FHDC1, FKBP1A, FKBP5, FLVCR1, FNIP2, FOXD4, FOXD4L5, FOXO1, FOXRED1, FRK, FRMD4B, FSBP, FYRD1, FZD5, G6PC3, GALNT15, GALP, GAMT, GANAB, GARS1, GART, GATD3, GBP1,
GCFC2, GCLM, GCNT1, GCSH, GFM1, GGCT, GHR, GK5, GLIPR2, GLO1, GLRX2, GLYATL1, GMNN, GNAI1, GNAI3, GNB4, GNL3, GNPDA1, GNPNAT1, GOLGA6L25, GOLM1, GOLT1A, GORASP2, GOT2, GPD1L,
GPD2, GPR158, GPT2, GREB1, GRID1, GRPEL1, GRPEL2, GRPR, GSPT1, GSR, GTF2H3, GTF3A, GTPBP3, GUCY1A1, GYG1, H1-2, HACD2, HAUS6, HAX1, HDGF, HEATR1, HEBP2, HERC3, HERPUD1, HES6,
HIGD1A, HMBS, HMGCR, HOMER1, HOMER2, HOOK2, HPGD, HPRT1, HRNR, HSBP1L1, HSD17B4, HSP90AB1, HSP90B1, HSPA9, HSPB1, HSPD1, IARS1, IARS2, IDH3B, IDI1, IFITM3, IFRD2, IFT57, IGF1R, IGFBP2,
IL15, IL6R, IMP4, IMPA2, IMPDH2, INPP4B, INSIG1, INTS10, INTS13, INTS14, IPO11, IPO5, IPO7, IQGAP2, IRS1, ISCA1, ISG20L2, ISOC2, ITPRID2, JDP2, JPH1, JTB, KANSL1L, KARS1, KCND2,
KCNMA1, KCNN2, KDELR2, KDM1A, KIAA0040, KLF7, KLHL29, KLK15, KLK2, KLK4, KLKB1, KPNB1, KTN1, L3MBTL3, LAD1, LAMA1, LAMC1, LARGE2, LBR, LDHA, LDHB, LDHD, LDLR, LDLRAD3, LETM1,
LIFR, LMAN1, LMBR1, LONP1, LOX, LPAR3, LPIN1, LPL, LRATD2, LRG1, LRIG3, LRP12, LRP8, LRPPRC, LRRC59, LRRC8D, LSM12, LSM4, LTAP1, LY6E, LYAR, MAK16, MAL2, MALT1, MANF,
MAOA, MAP3K14, MAP4, MAP9, MAPK6, MARS1, MARS2, MARVELD1, MAT1A, MAZ, MBNL1, MBOAT2, MCCC2, MDC1, MED30, MEIS1, MEMO1, METAP1, METAP2, METTL3, METTL5, METTL8, MFHAS1, MFN1, MGME1,
MGST1, MGST2, MID1IP1, MIDEAS, MIPEP, MKKS, MLEC, MLH1, MLPH, MMAA, MMAB, MMP1, MMP7, MMS19, MMS22L, MOCOS, MON1B, MPC2, MPHOSPH9, MPZL1, MRPL10, MRPL11, MRPL12, MRPL16, MRPL19,
MRPL23, MRPL3, MRPL30, MRPL34, MRPL37, MRPL4, MRPL55, MRPL57, MRPS15, MRPS16, MRPS18A, MRPS24, MRPS27, MRPS35, MRPS5, MRS2, MSTO1, MT1X, MTAP, MTARC1, MTDH, MTFP1, MTHFD1L, MTHFD2, MTR,
MTRR, MTX1, MUSK, MYC, MYCBP2, MYO5C, NAA10, NAA15, NAA20, NAA50, NAAA, NAF1, NAMPT, NANS, NAP1L1, NAV3, NBPF15, NCAPD2, NCBP2AS2, NCLN, NCOA1, NDC1, NDFIP2, NDUFAF2, NDUFAF5,
NDUFB10, NDUFB7, NDUFS2, NEDD4L, NEMP1, NFKB2, NKX3-1, NLE1, NMD3, NOLC1, NOP16, NPC1, NPDC1, NPM1, NPM3, NPPC, NPR2, NRP1, NSMAF, NSUN2, NT5DC1, NT5DC3, NUBPL, NUDCD1, NUDT19,
NUDT2, NUDT21, NUDT8, NUP133, NUP155, NUP160, NUP210, NUP37, NUP58, NUP93, NUS1, NUTF2, NVL, NXPE3, OAF, OMA1, ORC5, OSBPL8, OSGEPL1, OTUD4, OTUD6B, OTULIN, OTULINL, OVGP1, OXA1L,
OXCT1, P4HB, PA2G4, PABPC1, PABPC1L, PABPC4, PAICS, PAK1IP1, PALS2, PARL, PARP1, PARPBP, PCDH17, PCDH20, PCDH7, PCDHB16, PCNX2, PCYT2, PDE4B, PDE9A, PDHA1, PDHX, PDIA4, PDIA5, PDIA6,
PDLIM5, PDPK1, PDSS1, PDXK, PEMT, PER1, PERP, PEX10, PEX3, PFAS, PFN1, PGAM4, PGC, PGK1, PGLYRP2, PGP, PGRMC1, PHAF1, PHB1, PHB2, PHF8, PHGDH, PHKG2, PHLDA1, PI4K2B,
PIAS1, PIGH, PIGS, PIR, PITPNB, PITRM1, PKP3, PLA1A, PLCXD1, PLEKHB2, PLEKHG3, PLIN4, PLOD3, PLPP1, PLPP5, PLPP6, PMEPA1, PNKD, PNMA1, PNPT1, POLA1, POLD2, POLR1F, POLR2M, POLR3E,
POLR3G, POT1, POTEF, PPA1, PPARGC1B, PPFIBP1, PPFIBP2, PPIB, PPIF, PPM1A, PPM1F, PPM1H, PPP1CC, PPP1R14B, PPP3CA, PPWD1, PPY, PRAG1, PRDX4, PRDX5, PRELID1, PRG2, PRKCD, PRMT1, PROSER1,
PROSER2, PRPS1L1, PRR11, PRR16, PRRC1, PRRX2, PRUNE2, PSAT1, PSD3, PSMA3, PSMA6, PSMD8, PSME4, PTCD3, PTCRA, PTDSS1, PTGES3, PTGFR, PTPN11, PTPN12, PTPN18, PTPRJ, PTTG1, PUM3, PWP1,
PYCR1, PYCR3, PYDC1, QKI, QSOX2, RAB28, RAB3B, RAB4A, RAD23A, RALYL, RAMP1, RANBP1, RARB, RASSF3, RBIS, RBM24, RBMXL1, RCAN1, RCC1, RCC2, RCN1, RDH11, RDH13, REPS1, RER1,
RFC3, RFC4, RFK, RFT1, RHBDD1, RHOU, RIPOR2, RITA1, RNASE1, RNASEH1, RNASET2, RNF126, RNF41, RPF2, RPL18A, RPL22L1, RPL27A, RPL29, RPL4, RPLP0, RPN1, RPS2, RPS6KA3, RPSA, RSAD1,
RTN4, RTN4IP1, RUVBL1, RUVBL2, RWDD1, RXYLT1, RYK, S100A11, S100A9, S100P, S1PR3, SAAL1, SARAF, SARS1, SCAP, SCARB1, SCD, SCGB1D1, SCLY, SCML1, SCML2, SCOC, SDHA, SDHB, SDHD,
SDR9C7, SEC14L3, SEC63, SEL1L3, SELENOI, SELENOP, SEMA6D, SENP3, SERBP1, SERINC5, SERP1, SERPINA2, SESN2, SETD3, SETD6, SETDB2, SF3B5, SF3B6, SFT2D1, SFTPA2, SFXN1, SFXN2, SFXN4, SGK3, SH3D19,
SHC1, SHISA5, SHMT2, SIAH2, SIGMAR1, SIPA1L2, SIVA1, SLAIN1, SLAIN2, SLC10A7, SLC11A2, SLC15A2, SLC16A10, SLC16A6, SLC19A2, SLC1A5, SLC25A1, SLC25A13, SLC25A15, SLC25A3, SLC25A32, SLC25A33, SLC25A37, SLC25A5, SLC29A1,
SLC29A2, SLC2A1, SLC2A12, SLC30A7, SLC31A1, SLC35A3, SLC35A4, SLC35B4, SLC35F2, SLC35G1, SLC36A4, SLC37A4, SLC38A1, SLC39A10, SLC39A14, SLC43A1, SLC44A4, SLC45A3, SLC4A7, SLC71A2, SLC7A1, SLC7A11, SLC7A2, SLC9A2, SLPI,
SMAP2, SMARCA5, SMARCD2, SMCHD1, SMIM13, SMPD4, SMURF2, SND1, SNRNP40, SNRPA1, SNRPB, SNRPD2, SNRPN, SNX16, SOAT1, SORBS2, SORD, SPAG17, SPATA2, SPCS3, SPDEF, SPIN3, SPON2, SPRYD7, SREBF2,
SRF, SRMS, SRPK1, SSBP4, SSR1, SSR3, SSRP1, ST6GALNAC1, STARD3NL, STARD4, STK17B, STK39, STOML2, STRADB, STT3A, STT3B, STX16, STYX, STYXL2, SUCLG1, SUPV3L1, SYNCRIP, SYNE4, SYNGR2, SYT4,
TACC1, TAF1D, TAF4B, TAF5, TAGLN2, TALDO1, TANC1, TAOK3, TARS2, TBC1D1, TBC1D30, TBL1X, TCERG1, TCOF1, TDRP, TENM1, TEX2, TEX261, TFAM, TFPI, THADA, THAP4, THBS1, THEM4, THEM6,
THOC3, THOP1, THRB, THUMPD1, TIMM13, TIMM21, TIMM44, TIMM50, TIMM8A, TIMMDC1, TKT, TLK1, TLNRD1, TMED10, TMED8, TMEFF2, TMEM109, TMEM120B, TMEM141, TMEM164, TMEM268, TMEM33, TMEM39A, TMEM41B, TMEM47,
TMEM52, TMEM69, TMEM97, TMPO, TMPRSS11E, TMPRSS2, TMPRSS4, TMTC2, TMX2, TMX4, TNFAIP8, TNFRSF19, TNPO1, TNS4, TOMM40, TOMM40L, TOMM70, TOX4, TPM1, TRABD, TRAM1, TRAP1, TRIAP1, TRIB3, TRIM14,
TRIM49D2, TRIM65, TRIP13, TRIT1, TRMT10C, TRMT11, TRPM8, TSEN15, TSPAN13, TSPAN8, TSR3, TTC21B, TTC6, TTK, TUBA1B, TUBA1C, TUBA3D, TUBB, TUFM, TXNDC12, TXNDC5, TXNL4A, TXNRD1, TYSND1, U2SURP,
UAP1, UBE2D1, UBE2E1, UBE2E2, UBE2E3, UBE2J1, UBE2N, UBXN8, UCHL3, UCHL5, UCK2, UGT2B11, UGT2B28, UHRF2, UQCRC1, UQCRFS1, USP14, USP7, UXT, VAPA, VARS1, VCL, VDAC1, VDAC2, VKORC1L1,
VPS13A, VSIG2, VWA8, VWF, WARS1, WDHD1, WDR1, WDR36, WDR43, WDR75, WNT10B, WSB2, WWC1, XPOT, YARS1, YBX1, YBX3, YDJC, YES1, YIF1A, YIF1B, YOD1, YRDC, ZBTB10, ZBTB16,
ZBTB25, ZDHHC9, ZFAND1, ZFP64, ZNF143, ZNF274, ZNF385B, ZNF511, ZNF598, ZNF697, ZNG1A, ZPLD1, ZRANB2, ZWILCH
